MGS884 Murine age4wk TA hex 6 phosph dehydrogenase KO v WT GSE10347
Mus musculus, Enrichr library SysMyo Muscle Gene Sets

Study: GSE10347
Set type: genes differentially expressed in disease samples or models against controls
Resource: http://sys-myo.rhcloud.com/

Down-regulated or lower (118):
1700001O22Rik 1810044D09Rik 2310065F04Rik Abcb4 Abcf2 Actr3b Acvr1b Adprhl1 AI314180 Ampd1 Amy1 Ankrd9 Asb11 Asb13 Asb15 Aspa Atcayos Atp13a5 Atp8a1 Bdh1 C2cd2 Capn7 Casp12 Ccng2 Cdc14a
Cdh4 Cdk19 Cebpd Cep63 Cib2 Cib3 Cmss1 Cst6 Cyp39a1 Ddit4 Dis3l Dnajc12 Dnase1l1 Dtna Eef1akmt1 Enho Etfbkmt Farp2 Fcgbp Flad1 Flot1 Frzb Gadd45g Glrx3 Gls
Gnptab Gps2 Gpt2 Grtp1 Haus1 Hint2 Hjv Inca1 Jak2 Kbtbd3 Kif1c Kiz Klf15 Leng1 Lrtm2 Macrod1 Mcee Mettl21e Mettl5 Mgst1 Mllt11 Mpped2 Mpst Mss51 Mtss2
Myoz1 Ndufs6 Nedd4l Park7 Pde7a Phka1 Pigbos1 Pik3ip1 Pitpna Pkig Plaat1 Pnpla7 Polr1has Prss23 Psme4 Rev1 Rex1bd Rnf34 Selenoo Serpina10 Shld1 Slc30a2 Slc37a4 Smim8 Smox
Snrpn Socs2 Sox5os1 Sox6 Spata1 Ssx2ip Synm Tango2 Tdrp Polk Tmbim4 Tmem126a Tmem160 Trim30b Tspan8 Wipf3 Ypel3 Zbtb16
